AF-28-FX20_0.1uM
Homo sapiens, Harmonizome dataset NIBR DRUG-seq U2OS MoA Box Gene Expression Profiles

Dose=0.1uM, Probenecid, TRPV2 (Vanilloid VR2 Receptor) Agonists;MRP-1 Inhibitors targeting ABCC1, SLC22A6, TRPV2 (Novartis, 4911)

Link: https://pubchem.ncbi.nlm.nih.gov/compound/4911
Set type: drug perturbation
Association: gene-drug perturbation associations by differential expression of gene following drug perturbation
Measurement: gene expression by RNA-seq

Increased expression (53):
FBXW5, RPS15, RPSA, OLFML3, TBCB, RPL28, GSTP1, APEH, PSMB6, FTL, RPLP2, NDUFB10, RPL37A, UPP1, TIMM17B, FAU, MICALL1, LGALS1, COX8A, NDUFA11, KRT18, PAFAH1B3, NDUFA3, POLR2L, RPS9,
C12orf57, RPL18A, SNRPD2, ELOB, PCOLCE, FUOM, S100A6, TMEM109, CTSA, SLC25A11, PSMB3, METRN, SEC61A1, RPS5, PHPT1, ARC, RPL18, BLVRB, COX6B1, LSM7, PSMC3, COX5B, RRP7A, SCAND1, GADD45GIP1,
SNX8, EDF1, RECQL5

Decreased expression (28):
MAGED1, CBX2, TUSC3, RTN4, EEF1A1, CRTC3, ARF6, PCLAF, CALM2, ZNF219, FHL2, TRIB2, GTF2IRD1, MORF4L2, FSTL1, CSTB, CBX1, BCL11A, RPL3, ELAVL1, PRIM2, SF3B6, OLA1, ZNF404, EIF1,
CDIPT, ACTG1, RBM3
